Gene set: SB 218795
Species: Homo sapiens
Database: Enrichr library Proteomics Drug Atlas 2023
Set type: proteins whose abundance changes after treatment with a compound
Resource: https://www.nature.com/articles/s41587-022-01539-0

Up-regulated or higher (144):
YPEL5 EVL MAP2K5 SNED1 ZBTB24 MIMS2 TFAP2A HSD17B12 RRAGD SLC6A6 STARD3 UBE2G2 ZNF274 PRKCB MADD ZNF2 SYPL1 ANKRD46 CLDN7 MEAF6 DERPC ABHD2 MEX3A TWSG1 FKBP1A
ZNF320 RCE1 FAM177A1 TSC22D2 ABHD16A CPLANE1 HMGB2 GPHRA MTF1 GPR161 SPTBN5 MAPKBP1 TRMO GDPGP1 TTLL4 MARK4 CDON MPDU1 TBC1D16 SPRED2 SRD5A3 ASAH1 GXYLT1 CDC26 ZNF692
KLHL23 EPHB3 VIM TRIB3 TRPM7 SELENOM ODC1 MEGF9 ADAM17 PGGT1B NIPA1 SERINC1 MSX2 ARHGEF35 TEAD1 ZIC5 ADGRG6 NPHP3 ALG12 FAM199X PBX3 PAFAH1B2 TMCO4 ZNF239 BLOC1S5
TANGO2 YAE1 PTK2B POLR2J IFT57 ZNF525 DNAJC5 CDC25B ACTBL2 LSM1 SIAH2 SLC71A2 MSRB2 LRP4 NUS1 PLPP2 VRK1 NCKAP5L LRRC58 PTMA UBE3D SLC25A39 RELT ZNF169 ZNF639
ABCB4 ZNF57 CXXC5 SMIM26 IFITM3 ARPP19 CACHD1 MGST1 PLAUR UBE2B RTN4RL2 TOMM7 TTC21B ALDH3B1 ABHD5 PIGH SNRPF ANKRD13C FASTKD1 KDELR1 ANKRD39 SGMS2 KMT2C KANSL2 RCAN3
SLC44A2 GPC4 TTBK2 FAM89A ZMYM5 NABP1 DDX60L LRRC42 SLC4A3 ENO1 DOCK6 SCO1 NDUFA3 PHKG2 HSPA14 ACOT11 SLC35A3 LTN1 CNNM1

Down-regulated or lower (143):
AASS, ABAT, ANKRD44, ANXA6, ARMC7, ATE1, ATL1, ATP5PF, BAHCC1, BCOR, BHLHE40, BLOC1S4, BRF2, CALU, CCAR2, CCDC110, CCDC112, CFAP58, CLCN2, CNBP, CNTNAP1, COPS7B, CROCC2, CTHRC1, DAP,
DCAF5, DCLK2, DCUN1D3, DHRS3, DPYSL2, DTD2, DYNLT3, EEF1A1, EIF4EBP2, ELF3, ETV6, F10, F13A1, FAM117B, FAM241B, FBXO33, FBXW4, GGACT, GNAZ, GSE1, HAS3, HBA1, HIPK3, HK3, HNRNPU,
ICAM5, IGFN1, INPP5E, ITM2B, KCTD12, KDM6B, LAMA2, LOXL2, LSM5, LTBP4, MARCHF6, MARCKSL1, MCOLN1, METAP1D, MEX3C, MKRN3, MKX, MSH5, MYADM, MYT1L, NAT9, NDOR1, NEB, NFX1, NFXL1,
NHSL1, NOL3, NOS1, NOS3, NRIP1, ORC3, OSMR, OTC, PALM3, PFDN1, PHF5A, PLAUR, PMFBP1, PPARD, PRICKLE3, PROS1, PTPRD, RDH10, RGS12, RNF13, RNF145, RUSC2, SAXO6, SEC22A, SFT2D3,
SIGIRR, SIVA1, SLC11A2, SLC30A3, SLC37A4, SLC41A3, SMO, SOX12, SPHK2, STC2, SUMO2, TAF10, TBP, TEPSIN, TESK1, TGFB1I1, TM7SF2, TPM1, TRIM29, TSPAN31, TTC9C, TXN2, TXNDC16, UHMK1, USP19,
USP48, USP53, WDR20, WDR59, XDH, ZFYVE27, ZNF14, ZNF146, ZNF428, ZNF460, ZNF561, ZNF608, ZNF658, ZNF669, ZNF76, ZNF77, ZNF888, ZNRF2
